ARL17A
Homo sapiens, Harmonizome dataset LINCS L1000 CMAP CRISPR Knockout Consensus Signatures

ADP-ribosylation factor-like 17A.  (NCBI Entrez Gene Database, 51326)

Link: https://ncbi.nlm.nih.gov/gene/51326
Set type: gene perturbation
Association: gene-gene associations by differential expression of gene A following perturbation of gene B
Measurement: gene expression by L1000 assay

Increased expression (249):
CHAC1, DNAJA3, SLC38A1, ASNS, S100A8, NEAT1, CXCL9, ALOX5, CFB, HSPA1A, HS2ST1, PLAAT3, G0S2, PCP4, SPINK1, CNPY3, CXCL11, PRKAR2B, PTK2B, PERP, LUM, CCNG2, GNG11, CD55, TBC1D9,
H2AZ2, PPL, CHIC2, SPON2, LY6E, SLCO4A1, KANK1, RARRES2, CXCL10, SLC30A1, RND3, TIMP3, CD46, SERPINB2, PPP1R1A, BMP4, FN1, RHOB, ASS1, TPSAB1, CILP, WTAP, PLK2, GLRX2, NXN,
SLC38A2, ACSL1, CHST2, PTP4A3, SC5D, MMP11, TYMP, NVL, CNN3, LRP8, IPO13, PLAAT4, TMEM259, DDX3X, SKIC2, GADD45A, CDC34, TSPO, CLEC2B, NAMPT, PTGER3, KRT19, IGFBP5, MIR22HG, STAM,
RABGGTB, HK2, PLEKHM1, REG1A, SV2B, CEBPB, BSG, IDH3A, NPTN, KCNS3, KRAS, CTSA, NPEPL1, UGDH, TGFB1, PEG10, ERBB3, GULP1, EPHB6, PIEZO1, GRK2, SPOCK1, TMEM158, CXADR, MAN2A1,
C4BPB, TMED5, MED13, CCN3, PPP1R15A, SLC2A6, LEF1, NFE2L2, H1-2, PTS, AKR1C2, TMPRSS4, CD36, FBLN1, PCGF3, CLCN4, CITED2, TAF9, FGL2, TLN1, INHBA, RTN4, MCM2, CCL2, UNC50,
MAP2K1, AGAP1, VCAM1, PLIN1, KCTD5, OGT, SOX9, FOXF2, APOB, TNFAIP6, CAPN1, SLC35D1, MGAT4B, ANKRD10, ARHGAP29, ANGPTL2, YBX3, SH3BP4, RCHY1, SECTM1, SERPING1, RAPSN, PTMS, ATP2B2, MGAT2,
TLK2, GTPBP2, PLOD2, EXT1, HHEX, ASPN, CKAP4, CRTAC1, SPTSSA, PLA2G2A, TGFA, CST4, KRT23, MMD, USP3, MAPK8IP3, SLC20A1, NFE2, COBLL1, CTSL, GDF15, P3H2, H2BC12, COPS7A, TFPI2,
KDM6A, NNMT, RRAGC, MOSPD1, AKR1C1, FUT1, DCK, FCER1A, ZMPSTE24, RAB7A, NEDD4, TIMM17B, LYZ, ADIPOQ, MRPL13, CNIH4, CALB2, L1CAM, ZFPM2, RC3H2, ANGPTL4, EML3, SULF1, SUGP2, INPP4B,
RGS16, EDRF1, KIF5B, PPP1R3C, GABRE, PRKCB, CCNL2, DKFZP586I1420, EIF1AX, ABHD3, S100A14, PGRMC2, MOB4, IFI44L, ADIPOR2, LIMD2, NPY, NADK, SCGN, CBX6, THBS2, ZC3H15, GTF2A2, BTF3P11, TGM3,
C2, PANK3, IL1RN, SERPINF1, AGT, AMOTL2, EPS8, AMIGO2, GCH1, SNCG, ALDH3A2, PHTF2, WASF1, TPM1, MEST, DHDDS, TGFBI, HPN, SH3GLB2, HSPB1, ACSL4, CBFA2T3, CPB1, FADS3

Decreased expression (250):
COG7, DLK1, SFRP1, NES, CXCL12, IMPDH2, OXTR, TFF1, RPS6KA2, BDH2, PTHLH, RASSF2, FCGBP, AK4, FABP7, ENPP2, PADI2, AUTS2, ADAT1, FIS1, FBXO11, PNMA8A, NLRP2, DHTKD1, ZNF652,
ABCG2, FBLN5, SPRED2, CLDN8, ALCAM, LGALS1, WWTR1, LRRN3, SPARC, PLPP3, MLF1, EFNB2, SLC22A4, ERAP2, PEG3, GPM6B, LEFTY1, LIG1, ACTA2, NEBL, SRPX, RPS6KA1, TMEM255A, SLC4A4, ANXA6,
HPGD, RNASET2, KCNJ16, CH25H, GYPC, FMO2, CXCL5, GPR171, SORL1, TDP1, EDN3, F8, CD81, MAP2K6, FAR2, THYN1, EGR2, LAGE3, DRC9, CREB3L1, RARRES1, SMARCD2, EPRS1, ACP6, ALDH1A2,
IFITM2, FAM107A, PRKCA, BHLHE41, CDCA4, SRGN, ID4, TADA2A, PODXL, PCYOX1, MAGED2, TOX, PHACTR4, IFITM1, HK1, MSX1, GREB1, FTO, PRR5L, ADGRL2, JAM2, PTPRN2, RUNX3, LTF, PRKCQ,
RGS1, ALDH9A1, DZIP1, PBX1, PUF60, TCN1, GRAMD2B, ALDH6A1, EIF4EBP1, CBR3, NTRK2, SLC67A1, DAXX, PHLDA1, LTA4H, AQP4, ADCY3, FXYD6, PDE4B, BBOF1, MUC16, LPXN, CFDP1, RHOC, LAMP3,
PRAME, IFRD2, CAPG, IGFBP2, GPR183, TUBB2A, LDB2, MARCKS, NEDD9, PTDSS1, EPHB2, SLC12A2, CRABP1, FGFR1, SORBS3, PHLPP1, VWF, ADD3, GABRP, HDAC6, DIRAS3, ATXN1, CXCL6, FAM171A1, WWOX,
JADE2, ILK, NR4A3, CAPN3, BIRC3, ACSF2, NASP, IL2RG, BIRC5, ANO10, PTGER4, PER2, RNASEH2A, PRMT1, ELAPOR1, OXA1L, NPIPB3, TARBP1, FOXL2, NR2F2, TRMT2B, LY75, GM2A, ADGRE1, ENO1,
COL21A1, CDC20, KAT7, SCGB1A1, PLGRKT, CHODL, IFT88, CLEC11A, CDH2, NRN1, PLP1, CAPN6, ARPC1B, ALDOA, DIXDC1, NOP53, NKX2-1, RUVBL2, HOMER1, GALNT6, IRX5, JPT1, TRIP6, SPARCL1, ICAM3,
DMD, DENND2B, GSTP1, LTBP2, IER2, ATP5MC2, PITPNC1, PLAGL1, SPATA6, NPR3, ESR1, TKTL1, QPRT, TYRP1, B3GNT1, DAG1, PPP1R9A, CCNF, PLCE1, TNFAIP3, CSGALNACT1, NR3C2, ANKRD13C-DT, MGLL, EIF3I,
LPCAT1, COL4A3, CSTPP1, KARS1, C7, RFC2, TMEM204, EFHC1, ITPKB, POPDC3, DLST, TRAF3IP2, DNTT, EDNRA, TMEM231, AQP1, NTS, COPA, EIF3K, BACE2, SFTPA2, HCLS1, SLC24A1, LRP4, SEMA6A
